Organism: Homo sapiens
Source: BioGRID ORCS
Library: Avana (CRISPRn, knockout, Cas9)
Format: Pool, negative selection
Genes scored: 17670
Analysis: CERES
Hit criterion: Score.2 (FDR) < 0.05
Study: Meyers RM (2017), PMID 29083409

Hits (1822):
PSMB3, WEE1, RAN, SS18L2, YRDC, PSMA6, TBC1D3C, PSMA3, PRPF19, POLR2L, EIF2S1, PSMA1, TXNL4A, SNRPD1, COPA, POLR2I, PHF5A, CDC45, RPS20, VCP, SARS1, EEF2, RUVBL1, INTS11, RPL23,
CDC123, SNRPF, SNRNP200, VPS25, RPL12, CCT3, RPL37, BUB3, RPL18, KPNB1, POLR3B, ANAPC11, POLR3A, DONSON, YARS1, PSMD7, RBM22, SF3A1, PSMD14, FARSB, ESPL1, POLR3H, CDK1, WDR43, ALG11,
TARS1, DDB1, SMU1, POLR2B, RPS11, POLR2E, CHAF1B, LSM2, POLR2A, PUF60, ANKLE2, PRPF8, SRSF2, GINS2, NCBP2, RPA1, RRM2, PAFAH1B1, PSMA5, MED11, CIAO3, POLR1C, NARS1, DTYMK, NUP93,
PSMB4, NUF2, CDC23, SF3B4, RRM1, RNGTT, PCNA, ATP6V1B2, RUVBL2, PFDN2, ETF1, CCT4, NIP7, SNRPE, COPB1, XPO1, RPS29, SF1, KIF11, XAB2, SNW1, DPAGT1, KARS1, PDRG1, MTBP,
MMS22L, UTP4, SDE2, ATP1A1, RPS6, RACK1, PSMD6, DTL, RPL5, DBR1, RPS13, ATP6V0C, LUC7L3, SPC24, SNAPC1, ZMAT2, TOP2A, BUD31, ATP6V0B, RPL4, SUPT6H, CTCF, RPL24, EIF3A, MASTL,
CDK7, POLE2, RPL10A, GEMIN5, GTF2B, XRCC6, SNRPD2, QARS1, GPN1, AARS1, HNRNPK, SF3B5, CDC27, RABGGTB, CDCA8, DNAJC17, GUK1, CDC16, ALDOA, ECD, RPAIN, MAK16, PRPF38B, UBL5, SEC13,
PSMA7, POLR2J, COPB2, MED30, RPS16, SNRPB, FCF1, CCND1, POLR2C, ZPR1, LRR1, SNAP23, CRNKL1, RBM8A, CENPW, PLK1, EIF5, POLR2D, CHMP6, CLNS1A, RPL27, TRNT1, ATP6V1F, PSMA4, DUT,
NUDT21, PPWD1, ERH, POLD3, RFC3, NUP43, MED8, BUB1B, LSM8, RBM25, WDR82, DDX56, TRAPPC3, RFC2, GPN2, SBDS, SF3B3, SRP54, EIF3CL, NEDD8, ARL2, INTS3, PELP1, MCM5, DYNC1H1,
OSGEP, PSMD4, RPS9, SRSF3, NCAPG, SMC2, DHX8, DHX37, PSMA2, BUD23, ATP6V1A, RNPC3, UBTF, NIFK, SF3A2, SOD1, CNOT3, SRSF7, INTS9, NUP133, CDC5L, TBCB, RPL9, SNRPD3, RPL19,
TIMELESS, SUPT5H, TRMT112, CFLAR, CFAP298, RPL32, NFS1, DAD1, RPL11, AURKB, FAU, SNRPG, SNRPA1, HSPA9, DHDDS, ZNHIT2, CHEK1, RAD21, UBE2M, UPF1, POLR3K, U2AF1, CDC7, CENATAC, UTP15,
SGO1, COPS6, PRPF38A, KIF23, CDC20, IPO11, CARS1, PSMB2, ARIH1, ATP2A2, TCP1, TUBGCP2, EIF3E, GINS1, PSMD3, PSMB5, HAUS1, TBC1D3H, RPL3, LTO1, DYNLRB1, CPSF2, CLP1, POLR2K, EIF2B3,
NEDD1, LSM7, VMP1, RSL24D1, EIF4A1, RPL14, TRAPPC1, PSMC5, EIF4A3, POLR2G, RCC1, PFDN6, DDX49, PRELID1, SNRPC, SFPQ, RPS8, URB1, TANGO6, CSE1L, FBXO5, CKAP5, YJU2, NAA50, ZMAT5,
RBM39, BIRC5, TSR1, SNAPC3, PRIM1, TICRR, CENPN, ATP6V1G1, TAF6, COPG1, NOP2, HEATR1, NOL10, RPAP1, SLC39A7, IARS1, PSMC6, WARS1, TAF1C, MED4, NDC80, CWC22, MDN1, WDR55, SMG1,
RAE1, COPS5, RPN1, DDX41, HSPA5, MCM2, SRBD1, PSMB6, SF3B1, CDC6, NOC3L, CPSF4, ISCU, EIF3B, CRCP, CENPK, RPL8, RPS24, ACTL6A, SAP30BP, PMPCA, RPP21, U2AF2, TPX2, GSPT1,
COPS3, DDX54, EIF3I, RPA2, WDR75, DYNC1I2, H3C15, SF3A3, CCT2, METTL16, DDX55, PABPC1, WDR18, PCBP2, POLR3F, DHX33, SNU13, SMC4, PSMC3, AIRIM, ISY1, SSRP1, RPL7, EIF3D, ELP5,
CHMP2A, USP36, PKMYT1, ZNF830, ARMC7, ANAPC2, ZBTB11, RPL7A, PPP1R12A, CCNA2, ORC6, PDCD11, ECT2, BRF2, RSL1D1, PPIL2, USPL1, POLR1A, NCBP1, CPSF1, NOP58, NACA, NRDE2, WDHD1, SPC25,
MARS1, NSF, EIF3G, GPN3, RPLP0, TOMM22, NUS1, MTREX, TTK, GTF2A2, RPS17, LSM3, POLR2F, PSMD13, ACTR10, RPS25, CLTC, TUBB, DCTN5, WDR77, RPL27A, DDX24, TRIAP1, RPS19, SCFD1,
PRPF31, POLE, MCM7, RABGGTA, RPS28, SPOUT1, MAD2L1, CDT1, SEC61A1, KRAS, PRMT5, SMG5, RPS3, SSU72, PPP2R1A, SBNO1, DDX10, TXN, LYRM4, BORA, TONSL, HARS1, SAP18, CDK9, NMD3,
MVK, PRPF6, SRP14, KIN, URI1, ICE2, POP5, THOC7, NOP56, SLU7, GTF2E1, SNAPC2, MTOR, EIF1AD, FBL, TNPO3, SLC7A6OS, ESS2, NUP85, RPS15A, RPL17, POLD1, RPS27A, NAA15, MED6,
NUTF2, SF3B2, RACGAP1, ACTR1A, STX5, EIF3M, TRPM7, MIS18BP1, PMF1, WDR3, POLR1B, SACM1L, WDR12, EAF1, PRMT1, HDAC3, SNRNP25, TTC27, CSNK2B, RPLP2, SRSF1, RPA3, POLA2, GINS4, FOXD4,
NVL, TINF2, KAT8, COPS4, ELP6, EXOSC8, NOL9, MED17, SENP6, RRP12, ABCE1, UBE2I, GNL2, CHERP, TRAPPC11, UFD1, AHCTF1, PWP2, CTDP1, CHD4, PCBP1, ILF2, EPRS1, NPLOC4, RTF2,
DNAAF10, PI4KA, SMARCB1, CDCA5, ELL, BYSL, RPL38, GAPDH, GINS3, PRELID3B, SNRNP35, IMP3, WDR74, LSM6, TRRAP, IMP4, TUT1, EFTUD2, DDX42, SNAPC5, NHLRC2, VARS1, VPS28, RPS14, CAPZB,
RPL36, RNMT, MNAT1, POLR2H, EIF2B2, SYMPK, EXOSC6, PSMB7, HNRNPC, SMC3, RPL26, YKT6, PGD, AURKA, SAE1, EXOSC4, NLE1, RFT1, ZC3H8, RANGAP1, NSA2, SEH1L, PIK3C3, PSMD11, RBBP8,
DCTN2, TBL3, EXOSC2, PPIL4, ELP3, DSN1, TOP3A, CHMP5, CHAF1A, CHMP7, XRCC5, ADSL, DNM2, CIAPIN1, DARS1, PAXBP1, COPZ1, IK, GEMIN4, HAUS6, UBAP1, CCT8, SYF2, ESF1, UFM1,
INTS4, PSMC1, KANSL3, UPF2, ATR, BCL2L1, GARS1, GMPS, RPL35, THOC1, PCF11, HMGCS1, PSMD1, LONP1, RBM48, PPP6C, USP5, RRN3, ALG14, AFG2B, POLR3D, LARS1, TSG101, RAD51, PHB1,
EIF4E, TRAPPC4, PPP1R2, ATP6V1D, TAF7, PSMG4, TBCC, RPS23, TFIP11, UBA2, ALG2, GGPS1, NCAPH2, RPS12, GEMIN6, RPL31, TPR, WDR5, INTS1, NUP205, EIF5A, RPAP2, RPL13, EIF2B1, PRC1,
RMP64, MFAP1, MED26, MAT2A, HAUS5, TSEN54, BRF1, UBE2L3, NOP10, PRPF4, TMED7, ACTR8, SNRPB2, TXNL4B, LTV1, EBNA1BP2, TRAIP, ARCN1, BOP1, COPE, CCNK, INTS7, SNF8, PDAP1, NUP88,
BMS1, PES1, INCENP, MIS18A, ATP6V1E1, PELO, GBF1, ANAPC5, ANAPC4, MCM4, MPHOSPH10, RPF2, GTF3A, PAF1, NOL6, RPL37A, NXF1, PCID2, ACTR2, DCTN6, TOMM40, TBCD, TRAPPC8, UTP20, MED18,
CMTR1, SRP72, PDCD2, ILF3, SMN2, PSMC2, PRPF3, PHAX, SRP68, SRRM1, ERCC2, HSPE1, CUL1, WBP11, RPLP1, CHMP3, RBBP5, NRBP1, WDR46, TIMM10, TPRKB, PTPN23, NCAPH, PSMD2, SON,
NUP214, PPP1R11, GRB2, GTPBP4, DHX15, RPS18, NAE1, CDC73, CCNH, EEF1A1, RBM28, H2BC11, TUBGCP6, ELP1, SRSF11, JAZF1, PPP1R10, WDR7, EWSR1, VPS13D, LSM5, RIOK1, PNN, RPAP3, TUBGCP4,
UBA3, WNK1, PMPCB, EXOSC5, GPS1, SEPHS2, DCTN3, NAT10, H2BC13, CHORDC1, NRF1, PLK4, PPP4C, NCAPG2, BRIX1, PLRG1, BRD4, COPS8, RBBP6, SUPT16H, UTP3, U2SURP, SNRNP70, PHB2, RPL23A,
CNIH4, RBM19, MED22, ANAPC1, GTF2E2, CENPH, NAPA, PPAN, UBA5, CCDC174, NOP16, BANP, NOB1, RRP15, RPL18A, DDOST, NMT1, TLN1, PAK1IP1, XPO5, TAMM41, KRR1, RBMXL1, UBR4, CSTF3,
THOC5, NFYC, XRN2, WDR70, CACTIN, KTI12, PFDN1, TRAPPC5, RTCB, PSMG3, SART3, EIF3H, GOSR2, MCM3AP, COG3, EIF4B, DDX47, CDC40, RPS3A, IPO7, YARS2, EFL1, EXOSC10, GGTLC2, BCLAF1,
TBCA, PAM16, THAP1, DDX59, POLR1E, ATP6V1C1, DPH3, VIRMA, ZNG1B, CENPT, KRI1, CCT5, GJA3, RPTOR, CIAO1, SETD1A, CDC37, TERF2, TOPBP1, GMPPB, ZCRB1, HINFP, TMEM258, RPS15, MSTO1,
SKP1, EP400, NCAPD3, PABPN1, KRABD5, CPSF3, UTP18, POLR3C, NUDC, MEPCE, PPP1R15B, CHCHD4, AQP7, ANAPC15, GTF2A1, TICAM2, MAD2L2, PREB, INS, RPL34, SUGP1, KNL1, RBM17, SART1, CSTF1,
DMAP1, SNUPN, RPE, USP37, PKM, IARS2, STRAP, NAA20, USP8, HYOU1, TAF5, UBE2N, POTEG, YPEL5, ABCF1, RPS2, NELFB, RFC5, EIF1, POLR1H, GRPEL1, PSMB1, NOC4L, AFG2A, FMC1-LUC7L2,
NUP160, NCAPD2, SKA3, PSMD12, MIS12, TMA16, HIRA, PRPF40A, SEM1, ANAPC13, NOL12, NUBP1, TUBG1, MED9, IPO13, UQCRH, NUP98, CIAO2B, ANKRD20A2P, OSTC, SKP2, DDX20, AFG3L2, CINP, YJU2B,
DDX27, LSG1, EXOSC7, RPP40, TOP1, TARS2, RPS5, TTI1, SEC61G, GTF3C1, NFYB, TPT1, OR4F4, SRP9, TTC1, MCM6, HMGCR, USP39, RPP30, MRPS21, SGF29, METTL14, LSM4, PLA2G10, BANF1,
PFN1, DCTN4, RPL6, TOMM20, SNAPC4, EXOC5, SNIP1, TAF2, DNAJC8, EIF2B4, RPL15, PTPA, PSMC4, RPS7, CCNB1, DHX16, INTS14, ZNF207, TIPIN, PPP1CB, PPP1R7, LCE1C, UBC, DHFR, RPP14,
PPY, KIF14, CMPK1, PGS1, FARSA, OTOP1, MYC, HSPD1, TAF10, ST20-MTHFS, DDX5, ZNF559, CCT6A, PPP1R8, GNL3, ZNF676, RRS1, TSEN2, SASS6, NUCLEOLIN, NUP107, GSTT2B, FIP1L1, RPSA, KAT5,
LETM1, RCL1, SHQ1, GET3, HNRNPL, FAM133B, IPO9, CSDE1, TBC1D3B, TUBGCP3, CTPS1, RGPD6, GTF2H1, NUP62, VPS4B, TSPYL5, PTBP1, NPEPPS, DDX6, MYH9, CCDC86, NDUFS5, SLC2A1, MRTO4, RPS27,
CLSPN, SEC16A, LAMTOR2, POLR1F, PPIL1, AKIRIN2, RTF1, ELOB, RNF4, YEATS2, ATRIP, TGS1, TEX10, BARD1, SULT1E1, WDR33, ELAC2, XRN1, HNRNPM, CEP131, PPA1, CDC42, RIOK2, MOCS3, H2BC14,
OR7A17, MYO1H, DDX23, NDOR1, ZNF492, NOP9, ZC3H18, CEBPZ, VPS18, CDK2, GTF2H4, BRCA2, EIF6, IMPDH2, ROMO1, INTS5, NUP155, EIF4G1, URM1, EIF4G2, DDX18, ZNF253, EIF3F, TADA3, CTR9,
CYCS, MRPL45, WDR26, SNRNP27, RRP7A, VRK1, NSRP1, TBCE, STXBP3, PPP2R3C, NOP53, CENPA, RFC4, NUBP2, KLF5, SDAD1, RNPS1, AGAP6, NOP14, TARDBP, CENPC, INTS8, EEF1G, ATP6V1H, CEP43,
AP2M1, RAD17, MYBBP1A, SLC35G6, TNNT2, EXOSC3, SDHD, IFITM2, NAA35, INTS2, EIF3J, KIF18A, PPARGC1B, EMC3, NUP54, RPN2, MED7, SMG6, PTPN11, SPCS2, AQR, OR11H1, UBE2H, SUPV3L1, PPIE,
COPS2, RPS21, GNB1L, RBM14, ATF4, TPI1, SUGT1, ARPC4, AAMP, GTF3C5, POLR3E, PALB2, ACOT12, KRTAP4-2, TUBGCP5, KRT10, GRWD1, DIS3, INTS15, TP53RK, PSMG2, EMC7, RPS19BP1, EEF1B2, GMNN,
VHL, SMNDC1, FAM86B1, PAICS, TBL1XR1, RPL7L1, VPS41, GPI, ORC1, TYMS, GOLGA8N, COG2, TAF8, CDK11A, CUL2, VPS51, COX17, BRCA1, THOC3, GTF3C4, AP2S1, EIF2S2, UTP23, PPAT, SRSF10,
SUMO2, URB2, RPL36AL, ACIN1, GALP, UXS1, SF3B6, DDX52, SIN3A, SURF6, MED20, BCAS2, KLC2, YY1, INTS10, DDX11, ADAR, METTL3, CWF19L2, CENPE, ALG1, GPX4, NFRKB, DHPS, DR1,
ZNHIT3, UFL1, ANAPC10, MED31, ATP5MF, AK6, RAD9A, ZSCAN20, GTF2F2, TRMT5, MRPL21, OIP5, CRKL, HMGN2, RAB6A, MRGBP, HYPK, RRP1, COX5A, RBBP4, DHX36, NOTCH2NLA, RPL29, TIMM44, KCMF1,
ISG20L2, MTRNR2L1, TSEN34, AATF, YBX1, HNRNPH1, MED1, IFITM3, LIN52, UTP25, LSM11, OLFML3, REV3L, NUP35, NKAPD1, KANSL2, YAE1, OR1D2, SNRNP40, NDUFAB1, NPIPA1, ODR4, ALG1L1P, NPAT, NPM1,
NUDT4, HNRNPU, GTF3C2, HAMP, FPGS, AHCY, C19orf53, RAD51C, RBM42, SINHCAF, WDR25, SLC9B1, CDC26, BAP1, ACTR6, POLD2, RANBP2, CTU2, SPDL1, SUPT4H1, SKIC8, SPATA31A6, PGAM1, PWP1, NOL11,
C9orf78, LAMTOR3, KDM2A, EIF2B5, DNAJC9, SRSF6, RBAK-RBAKDN, ELP2, PDPK1, CTAGE9, PSMD8, MED25, STIL, GPHRA, SPCS3, EDC4, GTF3C6, BUB1, RPL17-C18orf32, LINC03124, MCM3, IL12RB2, DICER1, RTRAF, KPNA6,
EXOC3, CNN2, 729574, SRCAP, ICE1, CPSF6, DGCR8, PSAT1, STX4, BTBD9, SDHAF2, UTP11, SRP19, ZCCHC9, FNTB, HMGB1, YTHDC1, GET1, CDK4, PPP4R2, MEX3A, PRKRA, WTAP, MMS19, SRRM2,
SLC35G3, H2AC20, CYFIP1, FERMT2, PIK3R4, ZFP69B, PDE4DIP, TMSB10, SET, PNKP, RPL41, NAA25, DENR, KLHL11, SRRT, NCKAP1, LRRC37A3, ERCC3, HGS, BDP1, OR1J1, DDX19A, COX7C, UBA52, GOLGA8K,
YEATS4, SPAG5, GON4L, LENG8, SLC7A8, RARS1, NOL8, LSM10, ARPC3, PTCD3, BRPF1, PRRC2A, NUP153, PFAS, RPF1, ASNSD1, ZNF687, DBF4, CHMP1A, TIMCC, SPRTN, BCAR1, STAT5A, PPP1CA, CNOT1,
ZNF574, WDR24, LAMTOR4, GEMIN7, DDX19B, ZNF468, EPN3, H2BC4, NOL7, NOS1AP, PSME1, NUCB1, ZNF816-ZNF321P, ZNG1E, ARGLU1, NSL1, UQCRFS1, NUP58, FAM32A, FTSJ3, DDX39B, CENPP, DDX51, COG4, MARS2,
NHP2, ARGFX, FAM25G, HSPE1-MOB4, RPL28, NDE1, EMC1, DAP3, TUBB8, CWC25, MED19, HAUS4, GSDMA, SP2, ATIC, DNTTIP2, TTC4, PHF12, SLC39A10, KANSL1, USP10, ORC4, RBX1, RUMY2, ZNF254,
CTNNBL1, OR5K2, POP1, SLC22A25, MTRNR2L8, MZT1, DDTL, KIF20A, EEF2KMT, NBPF3, ORC3, CHMP4B, TAF1B, SKA1, CBX1, PFDN5, BCL9, GOLGA6A, METAP1, RPL30, GLE1, MAGOH, NOLC1, INO80, RAD51D,
MVD, CYB5R4, H2BC6, FDPS, RCC1L, TIMM23, SIGLEC14, H3C13, GTF2H2C, MED21, TIMM9, EXOC7, PIK3CA, ZBTB17, PPIA, TERF1, TFRC, PSTK, ARPC2, MRPS23, PRODH, ADRM1, PRDM10, E2F1, TFDP1,
MRPL55, LRRC37B, MRPL14, ENO1, FBXO42, SNRNP48, RAC1, ING3, PYROXD1, CRLS1, ZNG1C, ZNF317, DDX21, CACNB3, DNAJA3, EXOC1, KRTAP5-7, TSHB, DIMT1, MRPS27, GOLGA6L6, RHEB, CSNK1A1, MOG, STON1-GTF2A1L,
SPTLC1, CHTF8, CTC1, DPPA5, CNOT9, LST1, ALYREF, MRPL10, GOLGA6L1, FMO1, DPPA3, PPIH, LTBP3, PC, CPNE7, MST1, UBE2D3, CFDP1, LENG1, PPP2CA, TELO2, ADAM11, EIF5B, SLC7A5, C1QTNF4,
ACTR1B, THAP11, HJURP, GABPB1, STARD7, CNOT2, ADSS2, TUBA1C, RNF8, ZNHIT6, KMT2D, SHLD1, CAP1, DLG1, TMEM184A, SPTSSA, HCRTR1, CRACD, STRIP1, SLC35B1, IYD, ABHD13, ZBTB35, CCDC144A, BHMT2,
ZNF442, NOM1, ARID3A, CRIPTO, EXOC4, CD101, NBEAL1, SRPRB, SPDYE1, VPS72, AGAP5, GFER, GART, REV1, CDC25B, CUL3, DNAJC19, NDC1, ARF4, GTF2F1, INTS6, TAF13, SPRR2G, CFL1, XRCC3,
DRG1, RMI1, KDM8, PYM1, PSMG1, UAP1, HK2, TSSK4, KRTAP9-4, SLC22A17, STX18, TBC1D29P, ELOC, SFSWAP, FADD, SGPP1, SRPRA, MED27, MRPL53, TAF1A, LINC02875, ITGB7, NPB, UBXN4, MRPL39,
CBLN1, DDX46, CCDC59, LCN8, NUDCD3, POT1, ATP6V0D1, PIGB, CADM4, NBPF15, ELOVL1, GABPA, MCRS1, SEC61B, AARS2, TPP2, CEP55, HOXA13, PPRC1, TMX2, SDC1, TFB2M, HLA-C, NRBF2, TWF1,
FEN1, ACTR3, OR4C6, RHOQ, SSB, FNTA, TLE3, OR4K1, RARS2, OR7A10, RRP9, PPM1E, SSBP3, ZMYND8, MIX23, UGT2B11, MRPS35, WBP1L, PDCD5, RNF14, GTF2H3, APC, TNFAIP2, COASY, LIN54,
H3-3A, SAP130, PEF1, ARHGEF7, TCOF1, SMC6, PRP4K, PRPF39, MRPL43, MRPL33, WBP1, STIMATE-MUSTN1, UBQLN4, MEIOC, MRPS16, EPOP, CCT7, FGF10, EXOSC9, DHX38, SRFBP1, DPY19L2, PNISR, ERVW-1, DCLRE1B,
MRPS7, FAF2, FLII, FRG2C, PRSS50, KCNJ4, DCTN1, HSD17B12, EXOC8, ZRANB2, MBTPS1, ATXN10, RNF40, MED29, ANKRD36, PNRC2, WSCD2, SOX10, STRN, PPME1, UMPS, ACTB, TIMM17A, GPR17, JHY,
CCAR1, THAP12, POGZ, SPDYE2, OR4N4, YPEL1, ZNF407, FIS1, OR4N2, E2F6, CEP192, HSCB, ORC5, SYS1, CEP68, ALX3, LYZL4, IRF6, NELFE, CDIPT, RIPK3, MYADM, MCMBP, MKRN1, SLC25A10,
TSACC, DTD2, SETD2, DPF2, ELOA3BP, TBP, RIF1, COQ4, SGCE, PDCL, MRPL57, BAK1, MED24, USH1G, TTI2, MRPL27, GLRX5, CENPL, PDK2, MAP3K7, TOE1, NSMCE1, ZNF273, TIMM13, FOXD4L6,
CDAN1, RANBP1, FAIM, DPH6, SMURF2, NOC2L, FBXO47, ELP4, MRPL12, LCN10, VPS33A, MAST3, GPR61, PTK2, SPATA31G1, MRPS22, LRRC15, NSMCE3, ASF1B, GCN1, GEMIN2, PCYT1A, BBLN, TADA2A, ATP5F1B,
NDUFB3, INTS13, SDHC, TEAD1, ZNF24, SLC4A7, SEC63, OR2T3, DHX35, SMAGP, KCNA10, DMRTA2, NDUFB4, DHX9, TIPRL, LRRC1, ACLY, TRA2B, HNRNPR, RCOR1, DENND2C, SLC1A5, OGDH, VARS2, CTDNEP1,
MRPL18, AGBL4, ADAT2, WHAMM, MLST8, EXOC2, H2AC12, TSFM, ZNF284, ECT2L, BET1, DDRGK1, OR4S1, CAND1, MRPL4, GTF2H2, BCAN, REEP1, RSRC2, GPR179, TRPV2, TMT1A

Screen: Cell-essential genes in RERF-LC-Ad1
To identify gene hits at an FDR < 0.05, ORCS estimated FDRs for the CERES Avana dataset using customized gold-standard positive and negative sets of genes. The custom positive set included genes essential in at least 90% of cell lines in both the CERES Avana dataset (PMID:29083409) and the 10 lines included in Bertomeu et al. (PMID:29038160). The custom negative set included genes essential in zero cell lines from one of the two datasets and in <=10% of the other dataset.
Cells: RERF-LC-Ad1 (Lung Adenocarcinoma Cell Line)
Setup: Timecourse, 21 Days
Phenotype: cell proliferation
